CPC006 THP1 6H-at-mlpcn csc-006-10.0
Homo sapiens, Enrichr library LINCS L1000 Chem Pert

Set type: genes differentially expressed after treatment with a drug or compound
Resource: https://clue.io/

Up-regulated or higher (91):
- CDHR1 (cadherin related family member 1)
- FAM149B1 (family with sequence similarity 149 member B1)
- EPOR (erythropoietin receptor)
- ARID5A (AT-rich interaction domain 5A)
- PPP1R7 (protein phosphatase 1 regulatory subunit 7)
- SLC19A4P (solute carrier family 19 member 4, pseudogene)
- BCL2L14 (BCL2 like 14)
- CCDC22 (CCC complex scaffolding subunit CCDC22)
- C1QA (complement C1q A chain)
- C2CD5 (C2 calcium dependent domain containing 5)
- ZRSR2 (zinc finger CCCH-type, RNA binding motif and serine/arginine rich 2)
- ADCY2 (adenylate cyclase 2)
- VAPB (VAMP associated protein B and C)
- HEMK1 (HemK methyltransferase 1, mitochondrial release factors N(5)-glutamine)
- ABR (ABR activator of RhoGEF and GTPase)
- FBXO9 (F-box protein 9)
- CPA4 (carboxypeptidase A4)
- ELP3 (elongator acetyltransferase complex subunit 3)
- LDAH (lipid droplet associated hydrolase)
- MKNK1 (MAPK interacting serine/threonine kinase 1)
- POLR1HASP (POLR1H antisense, pseudogene)
- C5 (complement C5)
- TRPM3 (transient receptor potential cation channel subfamily M member 3)
- ZNF839 (zinc finger protein 839)
- ZP2 (zona pellucida glycoprotein 2)
- SORBS3 (sorbin and SH3 domain containing 3)
- GYS1 (glycogen synthase 1)
- BZW1 (basic leucine zipper and W2 domains 1)
- BTF3P11 (basic transcription factor 3 pseudogene 11)
- HCFC2 (host cell factor C2)
- CDC42EP1 (CDC42 effector protein 1)
- ZNF93 (zinc finger protein 93)
- FBXL12 (F-box and leucine rich repeat protein 12)
- ZSCAN12 (zinc finger and SCAN domain containing 12)
- ATF2 (activating transcription factor 2)
- LSM14A (LSM14A mRNA processing body assembly factor)
- CCL25 (C-C motif chemokine ligand 25)
- ZNRF4 (zinc and ring finger 4)
- DNAH9 (dynein axonemal heavy chain 9)
- ZNHIT1 (zinc finger HIT-type containing 1)
- COLQ (collagen like tail subunit of asymmetric acetylcholinesterase)
- ANXA2P1 (annexin A2 pseudogene 1)
- DYNC2LI1 (dynein cytoplasmic 2 light intermediate chain 1)
- PSMC6 (proteasome 26S subunit, ATPase 6)
- FGF14 (fibroblast growth factor 14)
- EGFR (epidermal growth factor receptor)
- CEP76 (centrosomal protein 76)
- ACTG1 (actin gamma 1)
- H2BC8 (H2B clustered histone 8)
- HOXB8 (homeobox B8)
- GRID2 (glutamate ionotropic receptor delta type subunit 2)
- CDC40 (cell division cycle 40)
- ASRGL1 (asparaginase and isoaspartyl peptidase 1)
- CACNB2 (calcium voltage-gated channel auxiliary subunit beta 2)
- ZSCAN16 (zinc finger and SCAN domain containing 16)
- ADH5 (alcohol dehydrogenase 5 (class III), chi polypeptide)
- BMP4 (bone morphogenetic protein 4)
- UBQLN2 (ubiquilin 2)
- ELAVL1 (ELAV like RNA binding protein 1)
- ATP2B1 (ATPase plasma membrane Ca2+ transporting 1)
- ACSF2 (acyl-CoA synthetase family member 2)
- CLDN18 (claudin 18)
- RAB3GAP1 (RAB3 GTPase activating protein catalytic subunit 1)
- C2CD2L (C2CD2 like)
- IL6ST (interleukin 6 cytokine family signal transducer)
- BAHCC1 (BAH domain and coiled-coil containing 1)
- ASB4 (ankyrin repeat and SOCS box containing 4)
- ESYT1 (extended synaptotagmin 1)
- CCR9 (C-C motif chemokine receptor 9)
- FLAD1 (flavin adenine dinucleotide synthetase 1)
- PCDH7 (protocadherin 7)
- MNAT1 (MNAT1 component of CDK activating kinase)
- TRIM13 (tripartite motif containing 13)
- ZPBP (zona pellucida binding protein)
- DCAF10 (DDB1 and CUL4 associated factor 10)
- RFC2 (replication factor C subunit 2)
- DOCK6 (dedicator of cytokinesis 6)
- ERLIN1 (ER lipid raft associated 1)
- BAP1 (BRCA1 associated deubiquitinase 1)
- ANP32A (acidic nuclear phosphoprotein 32 family member A)
- OTUB1 (OTU deubiquitinase, ubiquitin aldehyde binding 1)
- PPIA (peptidylprolyl isomerase A)
- CDH3 (cadherin 3)
- ACAT2 (acetyl-CoA acetyltransferase 2)
- PPM1H (protein phosphatase, Mg2+/Mn2+ dependent 1H)
- ASMTL-AS1 (ASMTL antisense RNA 1)
- ZZEF1 (zinc finger ZZ-type and EF-hand domain containing 1)
- SYK (spleen associated tyrosine kinase)
- ZYX (zyxin)
- MAIP1 (matrix AAA peptidase interacting protein 1)
- ZNF84 (zinc finger protein 84)

Down-regulated or lower (32):
ATRX EAF2 PRPF18 NREP CRTAP ADA ADGRE5 TIMM22 ATP5PO CRIPT ATF7IP NOTCH1 SGCB ATP6V1D ANXA11 LDAH GSDME AGGF1 CCL11 EVPL COQ9 CENPC DRAM1 HNRNPH2 HSD17B6
ADSS2 DDR1 CRK CNOT6 KRTAP9-9 MAN2B1 ERLIN1
